# amodiaquine

Organism: Homo sapiens
Source: DSigDB
Evidence: expression signature from Connectivity Map microarrays

Down in HL60 cells (1):
LINC00273

Up in MCF7 cells (3):
INSIG1, GDF15, CYP1A1

Down in PC3 cells (1):
SERPINE1

Up in PC3 cells (2):
- HMGCS1 (3-hydroxy-3-methylglutaryl-CoA synthase 1)
- INSIG1 (insulin induced gene 1)
